Organism: Homo sapiens
Source: Harmonizome dataset LINCS L1000 CMAP Signatures of Differentially Expressed Genes for Small Molecules
Set type: small molecule perturbation
Association: gene-small molecule associations by differential expression of gene following small molecule perturbation
Measurement: gene expression by L1000 assay

Increased expression (13):
- IGFBP3 (insulin like growth factor binding protein 3)
- GYG2 (glycogenin 2)
- EPAS1 (endothelial PAS domain protein 1)
- MFAP5 (microfibril associated protein 5)
- LRP10 (LDL receptor related protein 10)
- EGR1 (early growth response 1)
- ERBB2 (erb-b2 receptor tyrosine kinase 2)
- ASPN (asporin)
- CD99 (CD99 molecule (Xg blood group))
- CCN2 (cellular communication network factor 2)
- CES1 (carboxylesterase 1)
- MAGED2 (MAGE family member D2)
- PLIN2 (perilipin 2)

Decreased expression (9):
PITX1, HSPD1, NMU, KIF20A, EZH2, MYC, SRM, MELK, UBE2S

Gene set: BRD-A09719808_NCGC00188536-01_VCAP_24.0_h_10.0_um
